Organism: Homo sapiens
Source: BioGRID ORCS
Library: Avana (CRISPRn, knockout, Cas9)
Format: Pool, negative selection
Genes scored: 17670
Analysis: CERES
Hit criterion: Score.2 (FDR) < 0.05
Study: Meyers RM (2017), PMID 29083409

Hits (2272):
EEF2, RAN, PSMD7, BUB3, PSMA3, DBR1, CDC123, SRSF2, DPAGT1, SNRNP200, PSMA6, RPL37, SS18L2, MMS22L, KIF11, NCBP2, PSMB6, TBC1D3C, PSMB3, PCNA, CHAF1B, SARS1, POLR2J, WDR82, AIRIM,
SMU1, SNRPD1, UTP4, SPC24, LRR1, PPWD1, TUBB, SNRPF, CDC45, NEDD1, MTREX, PSMD14, ANKLE2, DTYMK, COPS6, PRPF8, HNRNPK, PAFAH1B1, ATP6V1B2, DYNLRB1, CENPW, KARS1, GINS2, XAB2, AARS1,
CIAO1, TXNL4A, MARS2, BUD31, RPL27, EIF2S1, SF3A1, DONSON, ATP6V0C, SUPT6H, XRCC6, MASTL, CDK7, POLR3A, FARSB, LYRM4, RPL23, RPAIN, WEE1, SNAPC1, YRDC, YARS1, ARMC7, LUC7L3, SYS1,
RFC3, SOD1, PSMA1, SRSF7, SNRPB, RPS20, YARS2, SDE2, RRM2, TIMELESS, PRPF19, CIAO3, PHF5A, POLR1C, LSM2, VCP, SF3A2, RRM1, RACK1, NCAPG, CDK1, POLR2L, DDB1, MED30, CDC27,
CDCA8, CCT3, DNAJC17, TRAIP, RPL12, PSMA5, NELFB, GUK1, RNPC3, POLR2E, NMT1, OSGEP, RPL11, COPB1, GEMIN5, RUVBL1, POLR3K, RPL10A, CDC16, CLTC, KPNB1, SAP30BP, PUF60, SMC2, SRBD1,
FAU, MED11, NUDT21, PSMB4, ESPL1, RAE1, ZPR1, RPP21, AFG2B, PSMA4, PSMB5, ETF1, MTBP, RNGTT, INTS4, POP5, MRPL21, DHX37, WDR43, MCM7, MYC, TRMT112, DDX49, DUT, POLR2B,
PRPF38B, SNRPA1, ATP6V1G1, MED8, CENATAC, DDX55, ALG2, MIS18A, COPB2, RFC2, TXN, RPL32, BUB1B, NUP205, EIF4A1, EIF5, POLR3H, KIF18A, RPL4, ORC6, RBM25, HSPE1, URB1, RPL9, RAD9A,
VPS25, PSMA7, NEDD8, NIP7, TSR1, RCC1, TANGO6, CPSF4, ADSL, MAK16, TARS1, TRIAP1, USP5, PSMA2, CHEK1, DHX33, RPS6, PRELID1, SF3B5, UTP15, CPSF1, SNRNP25, POLE, DDX41, LONP1,
CCT4, SPOUT1, COPG1, PWP2, NUP93, ATP6V1F, MRPS23, BRIX1, CKAP5, HAUS1, ACTR2, SEC13, CENPN, THAP1, PSMD6, SBDS, CHMP6, ANAPC11, RPL8, SCAP, RPL18, NDUFB10, NUP43, CDC5L, SNAPC3,
DTL, RRP12, INTS3, GPN2, TONSL, SFPQ, RSL24D1, SF1, VARS1, EIF3CL, UBL5, ATP6V1A, COPS5, RPL7A, HSPA9, PPP4C, PMPCB, HNRNPH1, SNAPC2, GGPS1, BRF2, TIMM10, PFDN2, DDX10, LTO1,
PAK1IP1, RPL19, GMPS, XPO1, TAF1C, SNAPC5, POLR1A, POLR2I, PLK1, RPS13, CENPK, CDC20, MDN1, RABGGTA, HYOU1, INTS9, MED1, SEC61A1, ZMAT2, SUPV3L1, SNRNP35, CDC23, TOP2A, ACTR1A, PELP1,
SNU13, PPP1R2, UBTF, POLR2A, RPAP1, TUT1, ANAPC4, WDR75, MCM5, WNK1, RABGGTB, COX7C, NUP85, PABPN1, TRAPPC3, RPS29, CLNS1A, WDR12, USPL1, EXOSC8, CDC7, EIF1AD, EXOSC6, TUBGCP2, PRPF6,
EXOSC4, BIRC5, MRPL57, TCP1, SNRNP27, PCBP2, NOP58, TOMM22, CCNA2, CTCF, PRPF38A, NUP133, MTOR, HSPD1, EMC3, RPS3, POLR3B, CDK2, ALG11, EIF3A, PMPCA, SNRPE, INCENP, CTNNBL1, NOC3L,
SRSF3, RPS25, GINS1, ECT2, RPL7, HARS2, SLU7, POLE2, SNRPG, WDR18, THOC7, CRCP, RPA1, CCT2, MAD2L2, EIF2B3, ELP5, ANAPC2, EARS2, DDX56, HNF1B, CHD4, NARS1, HSPA5, NUS1,
SLC39A7, TRNT1, RPL3, IK, DNM1L, SRSF1, PCBP1, U2AF1, MED6, KRR1, TRAPPC1, FCF1, CDT1, DCTN5, PSMC5, PRMT5, COPA, ELL, RPL13, DAD1, SRP14, DYNC1I2, QARS1, COQ4, PRELID3B,
GRB2, UTP3, NCAPG2, YJU2, ATP2A2, CAPZB, CSNK2B, NFS1, SSU72, KIF23, HAUS5, WDHD1, GTF2A2, CNOT3, RACGAP1, WBP11, CHAF1A, INTS11, RAD51D, MRPL15, ERH, DHX8, SRFBP1, RPL24, MRPL16,
SPC25, RPS9, AURKB, PRPF31, POLR2D, DHX15, MRPL43, MRPL41, TARS2, RPLP0, TPR, SSRP1, EIF3G, ATP6V0B, ECD, HMGCS1, CDC6, MTPAP, MCM2, DCTN6, TBC1D3H, POLD3, NDOR1, CARS1, METTL14,
SENP6, WARS1, LARS2, PAXBP1, ARIH1, GINS3, RAD21, PSMB2, CSTF1, SAE1, AURKA, NDUFA8, ISY1, RUVBL2, INTS1, ATP1A1, RPL14, WDR5, GTF2E1, IMP4, RPS14, POLR2C, DYNC1H1, NCBP1, CYC1,
PSMG4, GRPEL1, ZMAT5, BYSL, CDK9, USP36, DHPS, MRPL49, PES1, NOP10, RPL37A, PRIM1, ISCU, GMPPB, EMC7, NDUFS5, SF3B4, NOB1, CUL1, MRPL39, RPS11, MIS18BP1, XRN2, RBM22, HNRNPU,
IARS2, ELOB, DDX18, LSM8, NSF, TPX2, SF3A3, ISCA2, PCF11, FOXD4, DDX54, NUF2, PPA1, RPS24, KANSL3, HEATR1, BMS1, TRRAP, PHB2, SNRPD3, CHERP, NDC80, EIF3D, LETM1, PPP1R12A,
NAA15, NOP2, MCM6, CDAN1, XRCC3, NDUFB8, CFAP298, COPS3, MRPS11, RNF8, NOL10, TOPBP1, HARS1, GTF2B, RPS16, MRPL33, SMN2, FNTB, CENPA, MRPL10, SF3B1, PDRG1, HNRNPC, MVK, LSM4,
VIRMA, SNW1, CYCS, METTL16, INTS6, GINS4, ANAPC1, RPS15A, MARS1, ZBTB11, NXF1, UBE2M, RPN1, RPLP2, PSMC3, ATP5F1D, SF3B3, PRORP, CDIPT, EIF3I, OIP5, SMC3, BUB1, TRAPPC4, PRPF40A,
ZNF830, RBM8A, CNIH4, ARL2, RBBP5, ATP5F1B, SRP72, SRP54, PSMC2, IMP3, MRPL4, TRAPPC11, NCAPD3, PGD, DDX47, PSMD4, RPS19, GPN1, RPS17, MRPL18, EIF2B2, KRI1, DHDDS, NOL9, RPL31,
AHCTF1, MRPS6, ALG1, RNMT, TOP3A, GFM1, RPL18A, BUD23, LSM3, DDX24, TRPM7, BCL2L1, ACO2, ARCN1, NACA, RPL27A, NSA2, HNRNPM, RNF168, MFAP1, CPSF2, CHORDC1, VMP1, SUPT16H, CDC37,
MVD, LSM7, RAD51, SYF2, SBNO1, MRPS5, PHB1, SNRPD2, RARS2, U2AF2, RPL36, HINFP, MRPL12, NCAPH2, NUP160, SLC7A6OS, PDCD11, WDR74, PPIL4, CLP1, MRPS21, NOP14, NOP56, NMD3, DSN1,
ZNHIT2, PRPF4, GTPBP4, SON, TRAPPC8, SPRTN, CMPK1, TMA16, PSMD13, RPL35, SGO1, IARS1, SEH1L, EIF3E, ST20-MTHFS, TUBG1, ACSL3, NHLRC2, COA7, NDUFB3, GARS1, PTPN23, NOL8, SAP18, NVL,
TTC27, GSPT1, UBE2N, YKT6, TINF2, RPP30, PLRG1, NUTF2, RPA2, SACM1L, EIF6, TBCA, RPP40, NDUFB6, PKM, UTP20, VMA22, PSMD3, UXS1, TAF6, TNPO3, RPS8, SUGP1, NOL6, TTI2,
BOP1, PDAP1, EEF1G, PPP1R10, SNUPN, MCM4, GEMIN6, RFT1, PHAX, ATR, POLR1B, PPP1R8, SNRPC, PSMD1, CCNB1, PPARGC1B, GNB1L, RFC5, LRPPRC, RBM14, ZBTB35, ACTL6A, ANAPC15, PGS1, FEN1,
MRPL34, SHQ1, FBL, SMC4, ALDOA, CCT5, RBM17, PAM16, ELP3, UBR4, ELP6, TIMM44, RPS28, RSL1D1, PCID2, NDUFA11, EIF4A3, SF3B2, CDC42, GET1, IPO11, RIOK2, EXOSC10, CRNKL1, CIAO2B,
INTS7, TARDBP, ACIN1, DPH3, PRC1, VPS28, EMC1, TTI1, ROMO1, ACTR8, SYMPK, PPP2R1A, DARS1, HJURP, RMP64, NDUFB7, POLR2G, NDUFA6, WDR1, RPS18, MNAT1, MRPL38, BORA, POLR2H, RPL17,
PYROXD1, POLR3F, CSE1L, EPRS1, DNAJC11, PDCD2, PET117, HAUS4, MRPL28, CWC22, MRPS14, TFRC, NUDC, CDCA5, MMS19, H3C15, CMTR1, SPCS3, MCM3AP, NOC4L, RAD17, MRPL23, FDXR, SMNDC1, CHCHD4,
TAMM41, GPN3, H2BC11, HIRA, SNF8, KIN, POLD1, RBM39, MED17, UBA3, CCNK, EIF1, XRCC5, PPP1R7, SCD, RPL5, NCAPH, FBXO5, CHTF8, WDR55, ESF1, MAT2A, TAF5, MIPEP, TLN1,
ALG14, HYPK, FAM86B1, EIF3H, EXOSC2, ELAC2, PTCD3, FARS2, SNRNP70, PLK4, TUBGCP5, NIFK, DIS3, RRP7A, PRMT1, RRS1, SMARCA4, MED4, RBM19, UQCRH, EIF3B, SKP2, SART3, CPSF3, CTDP1,
GTF2H4, WDR77, SUPT5H, NSMCE3, YJU2B, CINP, UFD1, CHMP5, PSMD2, MRPS12, PARD6B, PMF1, VPS13D, TXNL4B, GTF3A, AFG3L2, EFTUD2, GRSF1, TMED7, TFIP11, PSMD12, NUP107, MRPS35, SKA3, MTG2,
ILF2, UQCRB, SRSF11, MRPS31, TERF2, DDX21, UPF2, RPL23A, ILF3, MED26, LTV1, NDUFS8, AARS2, DICER1, NDUFB9, RPLP1, TTF2, IPO9, TSEN2, VHL, CCDC174, QRSL1, RBM48, RTCB, MRPS9,
UQCRC2, RBM28, METTL3, DMAP1, EIF4G2, ELP1, BDP1, ESS2, SEM1, NAA50, PGM3, MRPL46, RPRD1B, TUBGCP3, NPLOC4, NCAPD2, EP400, BRF1, CENPT, RPL26, NDUFA2, ATP5F1C, TAF7, AFG2A, PSMC6,
COASY, UBE2I, TRAPPC5, NUP153, PI4KA, DDX27, NSMCE1, CNOT1, MED9, MED18, COX4I1, COPZ1, SDHC, EXOSC5, UROD, SDHB, SCFD1, NRF1, WDR7, CRKL, PSTK, IPO13, ARGLU1, ABCE1, TFAM,
IPO7, NDUFB2, PIK3C3, TBCB, NUP155, LIAS, GET3, NUP214, VRK1, RANBP2, RPAP2, DDX11, VARS2, H2AX, WDR24, RPUSD4, EBNA1BP2, KTI12, RTRAF, TUBGCP4, JAZF1, POLR3E, PPAN, NRDE2, POLR2K,
TICRR, RPA3, SLC35B1, ANAPC5, SEPHS2, SKIC8, SPCS2, DHFR, STX5, ATL2, KAT8, MRPL53, XPO5, EEF1A1, DCTN3, RIC1, NELFA, RPS27A, PSMG3, NDUFAF3, RIOK1, GAPDH, EMC4, RPP14, ORC1,
MRPL14, RBBP4, COPS4, PKMYT1, PFDN6, IPPK, NUP88, DDX5, GBF1, RRN3, EWSR1, EIF5A, TAF8, SNAPC4, NAE1, TOMM20, NDUFB4, TIPIN, ERCC2, HDAC3, TWNK, EIF4E, SMG1, NDUFC2, TUBA1C,
RPS12, WDR3, MRPL27, YPEL5, BARD1, RPL15, NLE1, MCMBP, BUD13, GEMIN4, SDHA, TTK, MED22, PTPMT1, AHCYL1, RPS3A, ACTR10, NDUFS2, SGF29, RANGAP1, SARS2, ICE2, MPHOSPH10, URB2, GNL3,
HAUS6, ARPC3, DNAAF10, GTF2A1, RRP15, POLG2, VMA12, TTC4, MCM3, CIAPIN1, LSM11, NRBP1, NFYC, PNPT1, COG3, ATP5PB, THOC3, MBTPS1, CHMP2A, OTOP1, PLA2G10, SPDL1, COX5B, BANP, ISG20L2,
TRMT5, NOP16, CCT8, DDX23, RPN2, CUL3, SETD1A, ATP5F1E, CPSF6, CWF19L2, KRABD5, H2BC13, TAF1B, NDUFS1, TTC1, NAMPT, FMC1-LUC7L2, IBA57, RAD51C, GGTLC2, HEMK2, TBCC, MRPS10, MRPL35, PSMD11,
MRPS7, UPF1, CHCHD1, THOC1, TFB2M, CCAR1, URI1, CHMP7, DNM2, RPL38, COQ2, ZC3H18, NDUFAB1, EXOSC7, PSMB1, RRP1, CENPH, TMEM258, CDC73, RFK, PARS2, MRPS16, GPS1, DOHH, MRPL20,
MRPL36, PTK2, TBCD, CCNH, SOD2, UBA2, TBL3, POLR2F, PPIE, ARFRP1, RPE, PRPF3, ATP5ME, POP1, SLC25A3, COA6, ATIC, ARPC4, SMARCB1, ZNG1B, COPS8, TELO2, DHX16, RNF4, SDHD,
RGPD6, BAP1, KCMF1, FIP1L1, INTS8, OR4F4, STX18, BRD4, SUGT1, NUP98, GFPT1, MRTO4, PTPA, POLG, MRPS27, MYBBP1A, EXOSC3, CUL2, FOXRED1, CCNL1, SRRM1, AURKAIP1, RTF2, CTU2, POLA2,
BCLAF1, H2BC6, RPL6, EEF2KMT, SNIP1, COX17, PRRC2A, UQCRQ, THOC5, PPIH, PDE12, SRSF6, ADAT2, MAGOH, BCS1L, LSM6, RPL41, NKAPD1, VPS35, NUCLEOLIN, FASTKD5, SEC61G, DHX29, RNASEH2A, NUBP2,
EFL1, GLRX5, SF3B6, PTPN11, HSPE1-MOB4, DDX59, UQCRC1, DDX42, UBE2L3, ZCRB1, DHX36, AQP7, MED7, COX5A, EIF2B1, PFDN1, HUS1, INTS5, CDC40, EIF4G1, EIF2B5, RPS2, SRP19, LSG1, SEC16A,
MRPS26, CD2BP2, ZW10, PAXIP1, SART1, HAPSTR1, GNL2, ANAPC13, MRPS25, ANAPC10, FARSA, NDUFB5, SASS6, VPS41, RBBP6, URM1, RBBP8, NAPA, GOSR2, MRPL50, MRPL2, PTCD1, CEP192, UTP18, INS,
VPS33A, CACTIN, DDX28, MEPCE, NDUFA10, WDR25, UQCR10, TSEN54, MRPL19, GTF2H2C, MRPL55, FLII, RARS1, CCNE1, TMED2, RPF2, ACTR6, PHF12, PSMB7, TAF10, NSUN4, RNF14, VPS29, MRPL17, CHMP4B,
PMM2, PPIL2, ICE1, EMC6, NDUFA9, SMC5, DNAJC8, DDOST, CENPX, POLR1E, NCKAP1, CSTF3, ZNF207, PREB, ATP6V1E1, PWP1, INTS13, CEP131, RPL34, RMI1, RNF20, TMX2, DDX51, TRMT10C, ALG1L1P,
ADSS2, PSMC1, RTTN, RNASEH2C, AKIRIN2, MRPL9, RPF1, FXN, DHODH, CAND1, NAA35, ERAL1, TMEM41A, MRPL54, ABCF1, TICAM2, NDC1, NAA20, SNRNP48, EIF3F, HNRNPL, C1D, COX10, NUP62, MOCS3,
DHX9, POLD2, DHX38, GFER, SMG5, COX15, PPIL1, IFITM2, ZNHIT3, PABPC1, MRGBP, H3-3A, CDK11A, CTR9, PFN1, NUMA1, SDHAF2, DLD, UTP25, USP8, NHP2, SRP68, METTL17, THAP11, TADA3,
NARS2, MRPS18B, GRWD1, ANKRD20A2P, EIF3M, FDX1, SURF6, LARS1, TIMMDC1, POLR1H, KCTD10, NFYB, NUP35, XRCC2, IMPDH2, ORC5, CTPS1, INTS14, GABPA, TAF1D, NAA25, ATP6V1C1, PPCDC, H2BC14, ZWINT,
CFAP20, DAP3, STARD7, RBMXL1, PMVK, INTS2, MRPS18C, MRPL45, PAF1, ZC3H8, RBAK-RBAKDN, MRPL40, CFLAR, CAMLG, TPT1, EXOC3, OSTC, WDR46, NDUFAF1, RTEL1, GTF3C6, AQR, COQ7, C1QBP, AP2S1,
TSPYL5, TP53RK, RCL1, POLRMT, MTERF4, HMGCR, TACC3, DNAJA3, ZNF559, WDR70, TEX10, DARS2, CEP43, NAT10, AAMP, NDUFC1, MAPRE1, HAUS3, MLST8, UBAP1, NDUFAF4, UBE2D3, TAF2, DDX6, DDX39B,
TRAF2, RPS23, PPP2R3C, NUP50, MED20, TIMM13, COPS2, VPS51, PAICS, DENR, SEPSECS, SMC6, DLST, BRCA1, CFDP1, WAC, DCTN1, E2F3, BCAS2, PFAS, MRPL32, NOL12, DR1, NELFCD, H2BC4,
MTG1, TIMM23, NGDN, EXOSC9, AP2M1, FAF2, TPI1, YEATS4, GTF3C4, TMEM184A, KPNA2, EXOC4, UGP2, TIMM9, BANF1, MRM2, TRUB2, UTP23, MRM3, U2SURP, MRPS34, AHCY, SNRNP40, RBX1, DSCC1,
CRLS1, KLC2, MRPS24, IDH3A, ZNG1C, SSBP1, COX19, MTERF3, HLA-C, HMGB1, EPN3, GALP, SMG6, H2AC12, FTSJ3, ARID2, DCTN2, MRE11, FPGS, FDPS, GTF3C1, ZCCHC9, RAC1, TUBGCP6, WTAP,
RPIA, CENPP, DYNLL1, TEDC1, UTP11, PPAT, UMPS, GTPBP10, BCAR1, NOM1, DNLZ, TOMM40, KANSL2, PPIA, TAF3, TADA2A, PPP6C, PIK3R4, MDC1, COQ5, CXXC1, CARS2, HSCB, GTF2H1, H2AC13,
WDR26, KAT5, RFC4, ILK, IFITM3, MRPL13, BRCA2, ADAT3, AMD1, PPP1R11, RPSA, RPS15, CEBPZ, POLR1F, DDX20, ATF4, COX18, CAD, RPS27, LRRC37A3, FH, MRPS17, ATP6V1D, GTF2E2, PNN,
DPY19L2, NDUFAF8, GPX4, COX6C, KNL1, KRTAP4-2, TGS1, POLR3C, SDAD1, YEATS2, UQCRFS1, COX11, UBA52, MRPL22, MYO1H, EXOSC1, NR2C2AP, TMEM242, MCM10, POLR3D, RPL7L1, KIF20A, ATP5F1A, DIDO1, ORC4,
ENSA, MAD2L1, H3C13, EEF1B2, EED, TSLIG3B, PSMC4, H2AC20, GEMIN2, CCDC59, GADD45GIP1, MGAT1, GTF3C5, EIF2B4, DPH6, NR2F2, NPB, LAMTOR4, HAUS8, HMBS, MRPL48, MRPL3, SFSWAP, RPS19BP1, FAM32A,
TAF1A, NDUFS7, PDPK1, MIS12, TIMM22, RPS5, GLE1, RNPS1, ZNF492, PSD4, PPP1CA, MRPS22, THG1L, AGAP6, NUDT4, TMEM82, SRRT, RNF40, CENPS, TADA1, MOG, RPL29, VPS18, EXOC5, SKP1,
MRPL37, MAEA, NUP54, RIF1, RPTOR, NOC2L, PDCD6, HAMP, SLBP, EEFSEC, ZNF254, MRPL47, TBCE, ORC3, MRPS28, SRCAP, LINC03124, FGF10, EAPP, DHRS7B, TXN2, RPL17-C18orf32, DNAJC9, UBC, MRPL30,
TPK1, RPUSD3, DOLK, DCTN4, CCDC144A, ASF1A, RUMY2, OR1J1, THOC6, GAK, RAD1, LCE1C, SAMM50, YY1, MED28, PFDN5, TSG101, GJA3, TADA2B, UAP1, ELP2, ATP5MF, RPS21, DDX19A, FAM25G,
HGS, GOLGA8K, RTF1, ACHE, RHBDF1, ZNHIT6, AK6, NUBP1, ARPC2, USP37, ATRIP, NOL11, MAU2, TSFM, FNBP4, GSTT2B, HSPA14, PDSS2, MED10, GOLGA6A, TAF4, REV3L, PPP1CB, SRF, TRIT1,
NUCB1, SPDYE2, MRPS18A, NDUFV2, PELO, SETD2, TBP, LIMS1, SEC61B, CCT6A, CLSPN, NOP53, USP7, RINT1, SPATA31A6, COA5, GMNN, NPAT, KDSR, CNN2, ZNF574, RCC1L, TMSB10, AATF, MIMS1,
GTF3C3, ATP5PF, SPTLC1, SPDYE1, MRPL58, PTBP1, METAP2, OR2A1, FBXO11, NAF1, ZSCAN20, NSL1, KRTAP5-7, STRIP1, LAMTOR3, MICOS10, MRPS30, SREBF1, CYB5B, WAPL, TFAP4, GTF3C2, DPM1, DNMT1, NUDCD3,
LIN52, UBR5, GOLGA8R, POLE3, MRPS2, NSMCE2, GTF2H2, CARM1, MST1, GFM2, DDX1, PALB2, FNTA, PDCD7, PAGR1, NBPF11, KLHL11, OGDH, CKS1B, ATP5PO, WDR33, BTBD9, PCYT1A, ARHGAP29, TRA2B,
CHTF18, NSMCE4A, ATP10B, METAP1, NBPF3, ERCC3, NPIPA1, DHX30, OR2T3, TFB1M, ECSIT, NDUFS3, DRG1, CEP68, TMEM41B, GYS1, RAD51B, ZNF407, GTF2H3, PDCD6IP, 729574, EXOC1, TOP1, SNRPA, ATP6V1H,
KDM8, DIMT1, METTL1, SOX10, MPV17L2, SRPRB, PNKP, STAT5A, CFL1, TNPO1, LCN10, TIMM29, GEMIN7, CFD, CENPC, STT3B, SUMO2, CNOT10, NOP9, REXO2, PRKRIP1, PRDM10, C9orf78, GATB, CDC26,
ALAS1, ACAD9, SIVA1, HMGN2, OR1E2, POLE4, H3C1, PGAM1, KIF2C, TUBE1, NDUFAF7, RPP38, FAAP20, CCT7, NBAS, VPS37A, ACACA, FANCM, ENO1, RMND1, GOLGA6L10, ATP5MG, TBC1D3B, MRPL51, HNRNPA2B1,
GABPB1, DLG1, UROS, ADRM1, EPOP, SRP9, MZT1, UBE2H, H2BC3, DNAJB6, SP2, GCSH, CCDC9, TAF12, TERF1, TUBB8, TAF6L, EIF2S2, RHPN1, PDS5A, SP1, SCO2, KCNC3, ING3, PRRC2C,
ZNF335, NOLC1, BRD7, CPAP, RSAD1, PIGH, CIP2A, CDK12, COG4, ERCC4, BICDL2, ANKRD11, POU5F1B, RPL13A, RPL36AL, ASB4, COX16, HAPLN2, EXOC7, TTC14, DROSHA, GATC, SEC63, CCDC86, TUBB4B,
DPY30, PET100, UTP6, YAE1, UBA5, NOS1AP, TIMCC, TRIP13, ZFP69B, MRPL44, CCDC51, DDX19B, KDM2A, PXN, MFN2, TRMT61A, ARGFX, POP7, ASH2L, CAP1, TPRKB, STIL, TPP2, PPA2, NFKBIE,
MBTD1, MTHFD1, PPCS, TUBD1, CDCA3, FERMT2, RAB7A, YTHDC1, SRRM2, MED19, USP39, LAMTOR2, NELFE, LSM5, SUCLG1, LIG3, CORO7-PAM16, DBF4, RHEB, MTRF1L, APC, CWC27, PDCL, SDC1, PPP4R2,
KIF20B, MZF1, API5, GART, PPP2CA, ANLN, KRT18, LTB4R2, PRPF18, RMND5A, ARF1, HS3ST6, CBX1, CERS2, ALYREF, COXFA4, MSL1, MED24, LEMD2, ATP2B1, CHCHD2, GGNBP2, CENPL, TRMT6, SUZ12,
TOR2A, ACTB, PARD3, GLMN, NOL7, CNOT2, MARCHF6, MEAK7, CDK13, ZNG1E, JMJD6, RAD52, MANF, CADM4, CWC25, VEZT, SEC62, ABT1, PPL, HSP90B1, ALAD, IFT70A, KRT17, ATPAF2, PEX26,
RPS7, ZFP90, AAAS, ZBTB17, MED25, FSAF1, ZNF511, DPH1, H2AC4, CLUH, NPEPPS, SLC25A10, DSCR4, WDR4, HSBP1, OR7A17, RBM42, DPM2, LOC7795, RHOQ, SRRD, DLGAP5, BRK1, PPM1E, KMT2D,
LRRC37B, PDSS1, CPNE7, BRAT1, ITGB7, COG2, ZNF284, SETD1B, GOLGA6L1, TRIP12, MSRB1, FBLIM1, SIN3A, ABCB10, BBLN, TEAD4, HCRTR1, MED21, TFDP1, FRG2, TCOF1, KRT10, POTEG, EMC2, EXO1,
XYLT2, CCDC12, TTF1, GTSE1, XPOT, PRODH, NUP37, KIFC2, DGCR8, ELOC, ESRRA, ANKS6, TUBA1B, TMEM240, NBEAL1, SLC39A5, KMT2A, FOXM1, PITRM1, RPL28, DNAJC2, SFR1, LSM12, BRPF1, CHKA,
AASDHPPT, BET1, ATP2C1, KANSL1, GNG13, H2AC18, NUBPL, PEX10, WSCD2, SCO1, OR3A3, ZNF676, ZNF253, LAMTOR1, PRUNE1, C19orf53, ELP4, GLRX3, GTF2F1, AGAP5, RNASEH2B, EIF3J, NDUFV1, SINHCAF, CEP85,
NFATC2IP, RBFA, HAUS2, NPM1, OLFML3, INO80, FIS1, SGPP1, MIOS, OSBP, FBXL18, NOPCHAP1, LSM10, LIN9, LENG8, ARL4D, GTPBP3, PSME1, IRS2, MTRNR2L1, NOTCH2NLA, H2AC8, ZZZ3, SLC25A26, SETDB1,
ZNF692, CREBBP, FUBP1, DDX46, NBN, CENPO, TEAD3, STON1-GTF2A1L, GAR1, ARF6, CENPE, CHLSN, ANKRD36, ZDHHC17, STRN, FLVCR1, BTF3, CS, ARMC6, NGRN, TULP1, SLC7A8, DCPS, POLQ, MTRNR2L8,
KCNJ9, H2AC14, SUPT4H1, MYBL2, OR4F21, DRAP1, SCAF4, JPH4, EEF1E1, RCOR1, SKA1, RHNO1, ACTR3, SPAG5, SULT2B1, DPPA5, PRKCZ, NOA1, UVRAG, IGF1R, WARS2, GOLGA6B, TRIP6, PTTG1, TSPAN17,
NASP, NDUFAF5, PBRM1, WBP4, INTS15, SRSF10, LYRM2, RSRC2, ZNF687, SLC2A2, COA3, TSEN34, ZNF816-ZNF321P, SUDS3, PISD, MCRS1, CIT, TBL1XR1, KRT8, MTFMT, ZNF622, H2BC18, POP4, TEPSIN, NSD1,
HNRNPA1L2, ACD, GOLGA8N, ERVW-1, RPAP3, PRP4K, WWTR1, ARHGEF7, TNNT2, HCFC1R1, PRMT7, NDUFA5, ZNF382, ZC3H11A, ARRB1, GPR179, OR2M3, COIL, PFDN4, NUP188, PNO1, COX6B1, PIGB, TOE1, SSBP3,
ARID3A, GSDMA, THUMPD1, ACTR1B, EXOC8, OR1D2, PC, EIF5B, BCCIP, TUB, HRAS, UBA6, ATXN10, LIN54, SERBP1, DOLPP1, HMGA1, UBFD1, TMCO6, LRRC45, ASPSCR1, FBXW11, KNTC1, SLC4A7, MCAT,
TEN1, ACOX1, CTU1, RNF123, TIGD1, COPE, YBX1, CCDC137, BOD1L1, OR8A1, PIGO, PKN2, ESPN, PPY, PEX1, TUBA3D, C19orf25, E4F1, HSD11B1L, RRP9, GPR17, ISCA1, EIF4E2, TIPRL, C8orf44,
DHX35, KIF14, OR5K2, MRPL52, ASB6, MATR3, NUFIP1, BRD2, ETFB, KCNJ12, FAAP100, TKT, GCLC, OR2T5, POM121C, CPOX, GTF2F2, OR10C1, TUSC3, MAP2K7, MCM9, TNNT1

Screen: Cell-essential genes in GCIY
To identify gene hits at an FDR < 0.05, ORCS estimated FDRs for the CERES Avana dataset using customized gold-standard positive and negative sets of genes. The custom positive set included genes essential in at least 90% of cell lines in both the CERES Avana dataset (PMID:29083409) and the 10 lines included in Bertomeu et al. (PMID:29038160). The custom negative set included genes essential in zero cell lines from one of the two datasets and in <=10% of the other dataset.
Cells: GCIY (Gastric Adenocarcinoma Cell Line)
Setup: Timecourse, 21 Days
Phenotype: cell proliferation
